# Docetaxel (Trihydrate)_NCI-H1573

Organism: Homo sapiens
Source: Harmonizome dataset Tahoe Therapeutics Tahoe 100M Perturbation Atlas
Set type: drug perturbation
Association: gene-drug perturbation associations by differential expression of gene following drug perturbation
Measurement: gene expression by RNA-seq

Docetaxel (Trihydrate) perturbation in NCI-H1573 cell line (Tahoe Therapeutics)

Increased expression (100):
- RPS3 (ribosomal protein S3)
- FAM13A (family with sequence similarity 13 member A)
- RPS12 (ribosomal protein S12)
- SRRM2 (serine/arginine repetitive matrix 2)
- RPL37A (ribosomal protein L37a)
- MKI67 (marker of proliferation Ki-67)
- HSP90B1 (heat shock protein 90 beta family member 1)
- CES1 (carboxylesterase 1)
- CAMTA1 (calmodulin binding transcription activator 1)
- RPS23 (ribosomal protein S23)
- UBA6 (ubiquitin like modifier activating enzyme 6)
- NCKAP1 (NCK associated protein 1)
- FHIP1A (FHF complex subunit HOOK interacting protein 1A)
- NPM1 (nucleophosmin 1)
- NGLY1 (N-glycanase 1)
- KMT2E (lysine methyltransferase 2E (inactive))
- ARRDC3 (arrestin domain containing 3)
- RPLP2 (ribosomal protein lateral stalk subunit P2)
- SMG1 (SMG1 nonsense mediated mRNA decay associated PI3K related kinase)
- RNF145 (ring finger protein 145)
- RICTOR (RPTOR independent companion of MTOR complex 2)
- RPS6 (ribosomal protein S6)
- RPS17 (ribosomal protein S17)
- UBC (ubiquitin C)
- RPL5 (ribosomal protein L5)
- RPS25 (ribosomal protein S25)
- ARGLU1 (arginine and glutamate rich 1)
- CSNK1A1 (casein kinase 1 alpha 1)
- ZFC3H1 (zinc finger C3H1-type containing)
- PTMA (prothymosin alpha)
- HYOU1 (hypoxia up-regulated 1)
- SLMAP (sarcolemma associated protein)
- ADAM17 (ADAM metallopeptidase domain 17)
- KCMF1 (potassium channel modulatory factor 1)
- PDIA6 (protein disulfide isomerase family A member 6)
- UVRAG (UV radiation resistance associated)
- BNIP3L (BCL2 interacting protein 3 like)
- NUP58 (nucleoporin 58)
- MXD1 (MAX dimerization protein 1)
- TFG (trafficking from ER to golgi regulator)
- ARL8B (ARF like GTPase 8B)
- LUC7L3 (LUC7 like 3 pre-mRNA splicing factor)
- RPL3 (ribosomal protein L3)
- RPL21 (ribosomal protein L21)
- RPL19 (ribosomal protein L19)
- RPL31 (ribosomal protein L31)
- TENT5A (terminal nucleotidyltransferase 5A)
- STRN3 (striatin 3)
- RBPJ (recombination signal binding protein for immunoglobulin kappa J region)
- EEF2 (eukaryotic translation elongation factor 2)
- GCLC (glutamate-cysteine ligase catalytic subunit)
- KMT5B (lysine methyltransferase 5B)
- AP3S1 (adaptor related protein complex 3 subunit sigma 1)
- EGLN1 (egl-9 family hypoxia inducible factor 1)
- CSDE1 (cold shock domain containing E1)
- KDM6A (lysine demethylase 6A)
- RPS27A (ribosomal protein S27a)
- HNRNPU (heterogeneous nuclear ribonucleoprotein U)
- PDE8A (phosphodiesterase 8A)
- HILPDA (hypoxia inducible lipid droplet associated)
- ARID2 (AT-rich interaction domain 2)
- CPEB2 (cytoplasmic polyadenylation element binding protein 2)
- HSP90AB1 (heat shock protein 90 alpha family class B member 1)
- TOP2A (DNA topoisomerase II alpha)
- TPD52 (tumor protein D52)
- MYH9 (myosin heavy chain 9)
- RPS15A (ribosomal protein S15a)
- CCNL1 (cyclin L1)
- ARHGAP21 (Rho GTPase activating protein 21)
- SEM1 (SEM1 26S proteasome subunit)
- RPL36A (ribosomal protein L36a)
- CLU (clusterin)
- RPS8 (ribosomal protein S8)
- P4HB (prolyl 4-hydroxylase subunit beta)
- PDIA4 (protein disulfide isomerase family A member 4)
- ATG14 (autophagy related 14)
- IGFBP3 (insulin like growth factor binding protein 3)
- CALR (calreticulin)
- CKAP2 (cytoskeleton associated protein 2)
- WDR49 (WD repeat domain 49)
- HELZ (helicase with zinc finger)
- RUNX1 (RUNX family transcription factor 1)
- RPL8 (ribosomal protein L8)
- CALM2 (calmodulin 2)
- OGT (O-linked N-acetylglucosamine (GlcNAc) transferase)
- TNKS (tankyrase)
- FTL (ferritin light chain)
- RPS2 (ribosomal protein S2)
- RAD23B (RAD23 nucleotide excision repair protein B)
- GOLGA4 (golgin A4)
- SUCO (SUN domain containing ossification factor)
- PCBP2 (poly(rC) binding protein 2)
- CEP192 (centrosomal protein 192)
- CYLD (CYLD lysine 63 deubiquitinase)
- ROBO1 (roundabout guidance receptor 1)
- SRP54 (signal recognition particle 54)
- SCFD1 (sec1 family domain containing 1)
- CDC73 (cell division cycle 73)
- COG6 (component of oligomeric golgi complex 6)
- PHLDA1 (pleckstrin homology like domain family A member 1)

Decreased expression (100):
- EGFR (epidermal growth factor receptor)
- ERO1A (endoplasmic reticulum oxidoreductase 1 alpha)
- MT2A (metallothionein 2A)
- GPRC5A (G protein-coupled receptor class C group 5 member A)
- ASPH (aspartate beta-hydroxylase)
- LMO7 (LIM domain 7)
- CEACAM6 (CEA cell adhesion molecule 6)
- PTPRM (protein tyrosine phosphatase receptor type M)
- CXCL8 (C-X-C motif chemokine ligand 8)
- LDHA (lactate dehydrogenase A)
- ZMYND8 (zinc finger MYND-type containing 8)
- EGR1 (early growth response 1)
- EFNA5 (ephrin A5)
- CD55 (CD55 molecule (Cromer blood group))
- OSMR (oncostatin M receptor)
- LOC112694756 (uncharaterized LOC112694756)
- THSD4 (thrombospondin type 1 domain containing 4)
- RNF213 (ring finger protein 213)
- LPP (LIM domain containing preferred translocation partner in lipoma)
- ANXA2 (annexin A2)
- MYOF (myoferlin)
- PDE4D (phosphodiesterase 4D)
- AGAP1 (ArfGAP with GTPase domain, ankyrin repeat and PH domain 1)
- PHLDB2 (pleckstrin homology like domain family B member 2)
- GAPDH (glyceraldehyde-3-phosphate dehydrogenase)
- SEMA3C (semaphorin 3C)
- DOCK5 (dedicator of cytokinesis 5)
- FNDC3B (fibronectin type III domain containing 3B)
- ACTG1 (actin gamma 1)
- PDLIM5 (PDZ and LIM domain 5)
- FOXP1 (forkhead box P1)
- ARIH1 (ariadne RBR E3 ubiquitin protein ligase 1)
- DDX17 (DEAD-box helicase 17)
- CAV1 (caveolin 1)
- CCND1 (cyclin D1)
- MYO1E (myosin IE)
- PITPNC1 (phosphatidylinositol transfer protein cytoplasmic 1)
- MCTP1 (multiple C2 and transmembrane domain containing 1)
- B2M (beta-2-microglobulin)
- PARP14 (poly(ADP-ribose) polymerase family member 14)
- CEACAM5 (CEA cell adhesion molecule 5)
- LAMC2 (laminin subunit gamma 2)
- RPLP1 (ribosomal protein lateral stalk subunit P1)
- ERRFI1 (ERBB receptor feedback inhibitor 1)
- SMAD3 (SMAD family member 3)
- BIRC3 (baculoviral IAP repeat containing 3)
- BZW1 (basic leucine zipper and W2 domains 1)
- PGK1 (phosphoglycerate kinase 1)
- ACSL3 (acyl-CoA synthetase long chain family member 3)
- TMTC2 (transmembrane O-mannosyltransferase targeting cadherins 2)
- BLZF1 (basic leucine zipper nuclear factor 1)
- VCL (vinculin)
- NCOA7 (nuclear receptor coactivator 7)
- STAT1 (signal transducer and activator of transcription 1)
- AHNAK (AHNAK nucleoprotein)
- DSCAM (DS cell adhesion molecule)
- AKAP13 (A-kinase anchoring protein 13)
- GRAMD1B (GRAM domain containing 1B)
- RPL35A (ribosomal protein L35a)
- SEMA4B (semaphorin 4B)
- LAMA4 (laminin subunit alpha 4)
- JMJD1C (jumonji domain containing 1C)
- SAMD4A (sterile alpha motif domain containing 4A)
- EIF2AK2 (eukaryotic translation initiation factor 2 alpha kinase 2)
- BCAR3 (BCAR3 adaptor protein, NSP family member)
- BTG1 (BTG anti-proliferation factor 1)
- TJP1 (tight junction protein 1)
- TXNRD1 (thioredoxin reductase 1)
- PATJ (PATJ crumbs cell polarity complex component)
- HECTD1 (HECT domain E3 ubiquitin protein ligase 1)
- SRGAP1 (SLIT-ROBO Rho GTPase activating protein 1)
- IMMP2L (inner mitochondrial membrane peptidase subunit 2)
- GNB1 (G protein subunit beta 1)
- ITGB1 (integrin subunit beta 1)
- RALGAPA2 (Ral GTPase activating protein catalytic subunit alpha 2)
- SMYD3 (SET and MYND domain containing 3)
- AREG (amphiregulin)
- PLOD2 (procollagen-lysine,2-oxoglutarate 5-dioxygenase 2)
- EXT1 (exostosin glycosyltransferase 1)
- RAB10 (RAB10, member RAS oncogene family)
- TES (testin LIM domain protein)
- IGF1R (insulin like growth factor 1 receptor)
- NCOA3 (nuclear receptor coactivator 3)
- FRY (FRY microtubule binding protein)
- INTS6 (integrator complex subunit 6)
- LOC102724023 (glutamine amidotransferase class 1 domain containing 3B)
- NABP1 (nucleic acid binding protein 1)
- LGALS12 (galectin 12)
- AGO2 (argonaute RISC catalytic component 2)
- MT1X (metallothionein 1X)
- KRT7 (keratin 7)
- EZR (ezrin)
- YWHAB (tyrosine 3-monooxygenase/tryptophan 5-monooxygenase activation protein beta)
- CMIP (c-Maf inducing protein)
- HLA-B (major histocompatibility complex, class I, B)
- NFKBIZ (NFKB inhibitor zeta)
- ATP2B1 (ATPase plasma membrane Ca2+ transporting 1)
- SDC4 (syndecan 4)
- ABL2 (ABL proto-oncogene 2, non-receptor tyrosine kinase)
- CTNND1 (catenin delta 1)
